RBBP8 DEPLETION human GSE4754 sample 149
Homo sapiens, Enrichr library Gene Perturbations from GEO

Study: GSE4754
Set type: genes differentially expressed after knockdown, knockout, mutation or overexpression of the named gene
Resource: http://www.ncbi.nlm.nih.gov/geo/

Up-regulated or higher (212):
RPL26L1, RPL10, PRDX1, RPL17, C3, SNHG16, MT-ND3, PPIB, RPS23, MYL12B, CHN1, S100A9, RPS9, MIF, RPL22L1, SLC25A6, RAB5IF, CHCHD1, NDUFA13, C1QBP, RNASEK, RPL23A, RPS3A, RPS21, SELENOT,
CCT3, RPS4X, SRSF9, RPL39, CDKN1B, H2BC12, RPS15A, TPT1, UQCRFS1, UBA52, PPIF, RPS19, PARK7, RPL36AL, RPL34, RPS18, GNG5, RPLP0, EEF1B2, RPL26, SOD1, SRP19, ATP6V0B, UFD1, UBB,
EEF1A1, RPL31, CXCL8, NORAD, SF3B5, DNAJB11, MFSD1, SNRPG, SPCS1, PSMA1, RPS2, DYNLL1, TOMM7, ATP6V0E1, SAP18, ATP5ME, RPL32, RPL12, MT-CO2, RPL36, PFDN5, RPS11, TVP23B, RPS27L, SLPI,
TIMM8B, SSR4, HMGN3, MRPL36, PSMB3, UQCRH, SNRPD2, TMEM14B, RPL10A, EMC4, ACTB, RPL3, ATP6V1F, ARL6IP1, HMGN2, SLIRP, RPL18AP3, ATP5MK, RPL36A, RPL38, KRT18, CXCL1, PFN1, RPS13, SLC16A3,
MRPL14, RPL41, JTB, RPS20, NDUFAB1, MYL6, PSMA6, LAMTOR5, DCAF6, CCL20, POMP, RPL35, ELOB, RPL9, NDUFA1, RPLP1, HINT1, EEF1A1P9, EEF1G, HSP90AA1, TOMM6, ANKRD22, NQO1, COX6A1, IER3,
ATP6V1G1, RPS27A, NME1, OST4, RPSA, RPL35A, COTL1, MT1HL1, FTH1, RPL19, PSMB7, HIGD1A, SELENOW, NOP10, RPL23, NFKBIA, RPS5, GAPDH, HSPE1, RPL30, DCBLD1, GPX1, PSMB4, NDUFA3, C19orf53,
RPS3, ATP5MG, RPS16, RAP1A, FTH1P5, RAN, ATOX1, HSPA1B, RPS6, AKR1B1, RPS12, SAA2, RPL29, RPL24, UQCRQ, OAZ1, TREM1, RPL6, FTL, RRAGA, COX7A2L, DBI, RPS17, CKS2, PSMD8,
MT-CO1, VAMP8, RPL13A, AUP1, FAU, RPL15, GSTO1, RPL4, SRP14, RPS25, RPS7, RPL11, NDUFB9, PNRC2, PFN2, HSPA1A, RPS26, COX7A2, CHCHD2, RPS29, SEC61B, DDIT4, COXFA4, GABARAPL2, RPL21,
RPL8, PKM, S100A4, CSNK2B, HOXA5, MKNK2, AP2S1, PSMB1, S100A6, SEC31B, ID1, H2AC19

Down-regulated or lower (388):
CYP51A1, LAMP1, HSP90B1, SGK1, GSKIP, GTF3C6, USP1, LY6D, SERF2, NETO2, SDC1, GTF3A, UAP1, SLC38A2, ADAM9, ARPP19, CPNE3, ESRP1, NR3C1, KTN1, CLCN3, GDI2, CAMSAP2, MT1H, ALOX15B,
HIF1A, SUMO2, CDH1, ITGA6, EPDR1, GGCT, P4HB, RAC2, CEBPZ, MT1F, NCAPG, EIF4G1, ARL6IP5, SULF2, SRP68, M6PR, ASAP2, MAPK6, GRPEL1, NONO, TRIM29, SLC25A5, KRT15, CTBP2, FABP5,
SERBP1, RPA3, GSTP1, COPS2, CDK6, DKC1, GJB2, CDC25B, CAV1, EEF2, SNX5, UHRF1, CAB39, MICU2, PPP1CA, MSN, CYFIP1, LAD1, MRPS2, HAT1, UBE2G1, PPT1, ACTN1, SERPINB5, PNLIPRP3,
DYNC1I2, KRT17, HNRNPF, FLRT3, CAV2, CD109, SLC39A14, BASP1, CREG1, LOC100507455, SNAI2, HSPB1, CALU, SLTM, SNRPB2, PRNP, PALM2AKAP2, TUBB6, RAI1, MT1X, P3H2, PUS7, DNTTIP2, CAPN2, SARAF,
RBBP8, KARS1, MAT2B, KRT6C, ALDH3A2, NAA50, METAP1, CHTF8, PHB2, SLC35B2, LAMB1, RAC1, NAP1L1, HTRA1, CTNND1, TUBB, UCHL3, NMU, CIAO2B, TMEM154, NUSAP1, FZD6, PERP, TCEAL9, NOLC1,
DPM1, ANXA8, ZWINT, LAMB3, SMC4, FGFBP1, FKBP5, LAMC2, ARPC1A, FLNB, TUBG1, RBBP7, FRMD6, IRF2BPL, AFG3L2, YWHAZ, PLP2, DDX21, DEK, LOC100505584, SET, SLC20A1, S100A8, MCM3, BNC1,
PTTG1IP, PAICS, PDLIM1, HYOU1, BLCAP, CYC1, MYC, PDCD10, IARS2, ITM2B, ACLY, ANAPC13, SUPT16H, PSMC1, TAGLN2, RNPEP, JUP, YTHDF2, LRP11, CLCA2, SPRR1B, UBE2E3, LAMA3, RRP1B, NCOA4,
NEK7, NAE1, ARPC2, BAZ1A, MTCH1, DSG3, INSIG1, PGD, PCNA, PBK, SYPL1, XRCC5, STAU1, LGALS1, MT1E, UBE2V1, HSP90AB1, BSG, TUBA4A, TMED10, LPIN1, HK1, EIF3A, RWDD4, COMMD8,
YAP1, LSM7, EIF5, IFI16, CKS1B, ABLIM3, FXYD3, AARS1, ODC1, RPN2, PPP1R14C, ARL5A, MAP3K20, S100A16, TOP2B, KLF10, ATP1B3, RRAS2, GSDME, PRC1, SFN, F3, NUDT21, PIR, CSE1L,
ERVMER34-1, ASS1, SLBP, FHL2, HSPA4, GOT2, GTF2IP1, GNG12, FSCN1, SACK1D, KPNA2, KRT16, P4HA2, KRT6B, SLC25A32, NDC1, DSP, GPI, IARS1, PCBP1, CAVIN1, CD81, IMPA2, GLUD1, PPA1,
ISCU, PRXL2A, RACGAP1, TUBB3, RRM1, CD24, SPRR1A, ABLIM1, TXNDC5, MRFAP1, GLO1, ACSL3, EIF4B, GPR87, MSH6, CHMP2B, KRT5, PARP1, TGFBR2, BZW2, SLK, IRF6, GMNN, CDC20, EIF3CL,
TUBB4B, MCM2, HADHB, MAD2L1, SERPINE1, HSPH1, COPZ1, RPL7L1, RUVBL1, AQP3, IFRD2, MED24, ADIRF, S100A14, NARS1, ADIPOR2, CETN2, SLC43A3, PDHA1, DLGAP5, TIMP1, KRT14, BZW1, YWHAQ, MGME1,
NPTN, APEX1, PSAT1, POP1, MLH1, NDRG1, CORO1C, LARP1, PABPC3, CCNB1, CDH3, XPOT, VIM, ATF4, PPP1CC, ATIC, PSMG1, TMEM167A, TSPAN1, HNRNPA3, MRPS21, HEBP1, SFRP1, DST, SCD,
MYOF, TMA7, KPNA1, LYPLA1, UQCRC1, EIF4A1, RFC4, ACSL1, C15orf61, SRP72, LASP1, IL20RB, FAT1, DHCR24, ALDH18A1, TGFBI, TNFAIP8, KRT6A, SQLE, S100A11, HMGCR, AREG, CEP55, ABCE1, TMSB4X,
TRMT112, PRMT6, CKMT1A, NET1, DSC3, PITPNB, PLS3, LOX, SACS, MT1G, TMBIM6, PNN, MTHFD1, BIRC2, TOMM20, AMD1, LUZP6, ANLN, PTBP3, SLC7A5, MT2A, CRYBG1, NUDT15, MELK, CA12,
KIF20A, PRPF8, EMP1, YME1L1, TNFRSF21, KLF5, GLUL, DUSP6, PGRMC1, DPYSL2, TPX2, ANXA2P2, GADD45A
